Gene set: CTDSP2
Species: Homo sapiens
Database: Harmonizome dataset CM4AI KOLF21J CRISPRi Gene Perturbation Atlas
Description: CTD (carboxy-terminal domain, RNA polymerase II, polypeptide A) small phosphatase 2.  (NCBI Entrez Gene Database, 10106)
Set type: gene perturbation
Association: gene-gene perturbation associations by differential expression of gene A following perturbation of gene B
Measurement: gene expression by RNA-seq

Increased expression (243):
CFAP99, CAMP, PGAM2, UGT1A8, PDYN, HORMAD1, OSGIN1, DDN, MYBPC1, CSTL1, DSG3, PPBP, SLC46A2, OR52H1, TMIE, DMP1, ATP13A4, ZNF98, TAS2R3, SRL, TSSK4, TMPRSS11F, FGD2, ZNF503, ARHGAP36,
MSC, BATF, KYNU, MUC20, CYP27B1, OR2B11, LDHC, LVRN, FAM9B, SPDEF, NFE2, ACADL, F2, OR1L8, PTGER1, ESRRB, OPRL1, SFXN3, DIRAS3, FLI1, SPRR1B, ANKRD12, CXCL2, BSX, GUCY2F,
IRX1, LOC114841035, STYXL2, PHF24, ERVW-1, BEND2, MGAM, DPP6, SRGN, SPRR2B, MLN, OR6F1, ODAD1, SMIM41, SMIM38, FAM240C, CPNE8-AS1, MDFIC2, SMIM31, H3C3, GLYATL1B, TMEM225B, CGB3, MAB21L4, LORICRIN,
MYZAP, IFIT1B, ASB9, SLC45A2, IL4, GGACT, MEX3D, NPIPB9, ULBP1, HPR, MAL, CYP2F1, NXPE4, CCR7, GLIPR1L2, PLB1, IMPG1, TEX264, C15orf62, GPR85, LRRC70, FRK, PABPC1L2B, TIMD4, PGA5,
PTCHD3, CLDN5, NRGN, BTNL3, MUC17, DCAF12L2, SHISA8, MUCL1, CGB7, HSD17B1, PRF1, PCDHGB5, PHOSPHO1, KCNK7, OR13A1, AGR3, PTPN22, PRSS50, EPGN, TAF5, ZMYND10, MROH8, PDCL2, MYF6, OPRK1,
AP4B1, TBC1D10C, CEBPE, LCN9, RSPH10B2, SMIM23, CXCR4, EDN3, ZNF703, TMEM132E, PKDREJ, RSAD2, ARHGAP20, CLIC3, CALHM1, ERICH3, OLFML1, MAPK11, PTGDR, FADS6, CCNO, CLEC1A, ITGAM, PSMA8, NOBOX,
F13B, PSG3, ATP6V0D2, KCNA1, TMPRSS15, ZNF396, BANF2, MMP12, EIF4E1B, EOMES, CCDC71, ANXA1, CCDC78, LRRC31, NT5C1A, PRAP1, FAM25G, ABCA10, NUTM2B, TBPL2, FGF18, CRHBP, TMEM86A, LAMP5, TBC1D26,
PRSS33, SLC8A3, TRPM2, MESP1, PPP1R11, ZNF711, ME2, RCN2, PRKAR2B, NUP58, BRAT1, NT5C3A, LDHD, PEX6, MEST, ZMYM3, RNF6, ATE1, ZNF664, CPO, SSB, ACTC1, KIAA1328, IMPA2, BRD10,
SLC35B2, BRPF1, TWIST1, DCAF6, ZNF100, B3GALNT1, ZNF839, MFN1, GLMP, PSTK, TCAIM, ARFGEF2, SLC44A5, SOCS1, TOMM20, ARIH2, GAS7, TEC, PTBP1, FASTK, NUCB2, GPATCH4, MRAS, VPS53, DHDDS,
ARHGEF19, F10, CRIPTO, RIOK2, EGFR, ZNF79, PCSK4, ADGRE2, NSD1, ZGPAT, GMNN, FLT1, IL15, NOP53, KIF14, ATP2B4, BEST4, BCL2L11

Decreased expression (102):
- GLUD2 (glutamate dehydrogenase 2)
- P4HTM (prolyl 4-hydroxylase, transmembrane)
- SLC10A4 (solute carrier family 10 member 4)
- BBS5 (Bardet-Biedl syndrome 5)
- HIGD1C (HIG1 hypoxia inducible domain family member 1C)
- IRX3 (iroquois homeobox 3)
- FAM186A (family with sequence similarity 186 member A)
- ZNF594 (zinc finger protein 594)
- SHOX (SHOX homeobox)
- BARX1 (BARX homeobox 1)
- SAA1 (serum amyloid A1)
- RBBP5 (RB binding protein 5, histone lysine methyltransferase complex subunit)
- SLC22A9 (solute carrier family 22 member 9)
- DRICH1 (aspartate rich 1)
- ZBTB2 (zinc finger and BTB domain containing 2)
- FGF21 (fibroblast growth factor 21)
- ENPP6 (ectonucleotide pyrophosphatase/phosphodiesterase 6)
- ASPG (asparaginase)
- GPR26 (G protein-coupled receptor 26)
- IZUMO1 (izumo sperm-oocyte fusion 1)
- TMEM82 (transmembrane protein 82)
- PGBD4 (piggyBac transposable element derived 4)
- SPON2 (spondin 2)
- PLA2G4B (phospholipase A2 group IVB)
- UPK1A (uroplakin 1A)
- ANKRD63 (ankyrin repeat domain 63)
- CAMK2B (calcium/calmodulin dependent protein kinase II beta)
- FBP1 (fructose-bisphosphatase 1)
- HUS1B (HUS1 checkpoint clamp component B)
- EPHA5 (EPH receptor A5)
- NFIX (nuclear factor I X)
- KLHL41 (kelch like family member 41)
- OAZ3 (ornithine decarboxylase antizyme 3)
- CYP2C8 (cytochrome P450 family 2 subfamily C member 8)
- IRAG1 (inositol 1,4,5-triphosphate receptor associated 1)
- NPM2 (nucleophosmin/nucleoplasmin 2)
- NBPF8 (NBPF member 8)
- ZNF551 (zinc finger protein 551)
- LRCH3 (leucine rich repeats and calponin homology domain containing 3)
- FBXW9 (F-box and WD repeat domain containing 9)
- MIMS2 (mitochondrial inner membrane structural 2)
- ADORA1 (adenosine A1 receptor)
- ZNF75A (zinc finger protein 75A)
- TRHDE (thyrotropin releasing hormone degrading enzyme)
- SLCO2A1 (solute carrier organic anion transporter family member 2A1)
- LOC124902694 (uncharacterized LOC124902694)
- NR1I2 (nuclear receptor subfamily 1 group I member 2)
- XXYLT1 (xyloside xylosyltransferase 1)
- ABCC5 (ATP binding cassette subfamily C member 5)
- C4orf50 (chromosome 4 open reading frame 50)
- TMEM150C (transmembrane protein 150C)
- CRYZL2P-SEC16B (CRYZL2P-SEC16B readthrough)
- SLC36A1 (solute carrier family 36 member 1)
- PNKP (polynucleotide kinase 3'-phosphatase)
- NACC1 (nucleus accumbens associated 1)
- IFFO1 (intermediate filament family orphan 1)
- HRK (harakiri, BCL2 interacting protein)
- CPAMD8 (C3 and PZP like alpha-2-macroglobulin domain containing 8)
- ARL10 (ARF like GTPase 10)
- ARID1B (AT-rich interaction domain 1B)
- ZNF557 (zinc finger protein 557)
- HSPA13 (heat shock protein family A (Hsp70) member 13)
- CYP20A1 (cytochrome P450 family 20 subfamily A member 1)
- POMGNT1 (protein O-linked mannose N-acetylglucosaminyltransferase 1 (beta 1,2-))
- AK3 (adenylate kinase 3)
- OMG (oligodendrocyte myelin glycoprotein)
- IDNK (IDNK gluconokinase)
- ZSWIM1 (zinc finger SWIM-type containing 1)
- KATNIP (katanin interacting protein)
- EMB (embigin)
- AGRN (agrin)
- SLC16A7 (solute carrier family 16 member 7)
- REV1 (REV1 DNA directed polymerase)
- UNG (uracil DNA glycosylase)
- RNF13 (ring finger protein 13)
- BUD13 (BUD13 spliceosome associated protein)
- OPTN (optineurin)
- PCDH17 (protocadherin 17)
- SGPP2 (sphingosine-1-phosphate phosphatase 2)
- NGFR (nerve growth factor receptor)
- FBXO30 (F-box protein 30)
- EDNRB (endothelin receptor type B)
- CCDC63 (coiled-coil domain containing 63)
- ALOX12B (arachidonate 12-lipoxygenase, 12R type)
- ANK2 (ankyrin 2)
- ZNF317 (zinc finger protein 317)
- EIF2B4 (eukaryotic translation initiation factor 2B subunit delta)
- PTCHD1 (patched domain containing 1)
- SMCO2 (single-pass membrane protein with coiled-coil domains 2)
- KANSL1 (KAT8 regulatory NSL complex subunit 1)
- ZNF45 (zinc finger protein 45)
- PPIG (peptidylprolyl isomerase G)
- LCORL (ligand dependent nuclear receptor corepressor like)
- ZNF506 (zinc finger protein 506)
- DUSP2 (dual specificity phosphatase 2)
- SLC22A4 (solute carrier family 22 member 4)
- PCCA (propionyl-CoA carboxylase subunit alpha)
- SLC1A1 (solute carrier family 1 member 1)
- WNT2B (Wnt family member 2B)
- SPSB1 (splA/ryanodine receptor domain and SOCS box containing 1)
- PJVK (pejvakin)
- SPIN1 (spindlin 1)
